# Famciclovir-1200 mg/kg in Saline-Rat-Bone marrow-5d

Organism: Rattus norvegicus
Source: Enrichr library DrugMatrix
Set type: genes differentially expressed in rat or human cells and tissues after a compound
Resource: https://ntp.niehs.nih.gov/drugmatrix/

Up-regulated or higher (285):
Acd, Adgre5, Afg3l2, Akap17a, Akt1, Alas2, Anapc5, Ankrd10, Ankrd13c, Anp32e, Anxa1, Ap1s2, Ap2m1, Arf4, Arhgap11a, Arhgap45, Arhgdib, Arl2bp, Arl8b, Arrb2, Atg12, Atp2b1, Atp5f1a, Atp5f1c, Atp5mc3,
Atp6ap2, B3GNT1, Bcap31, Bnip3l, Bpgm, Bst1, C1qa, C1qbp, Ca2, Calm2, Calm3, Carhsp1, Casp2, Ccdc28a, Ccl6, Ccni, Cd2bp2, Cd37, Cd74, Cdc42, Cdca4, Cdh1, Cdk1, Cdk11bl1, Cdkn2c,
Cdr2, Cdv3l1, Ceacam1, Cebpd, Cert1, Cfl1, Cggbp1, Chmp5, Cib1, Cic, Clk3, Clns1a, Cltc, Cnot10, Cnppd1, Commd8, Cox7a2l, Cr1l, Cstb, Ctla2a, Cul3, Cxxc5, Ddx54, Dennd5a, Diaph1,
Dnajc9, Dnpep, Dync1i2, Eif3h, Emb, Emc10, Eri1, Fam117a, Fam193b, Fcmr, Fcna, Fcnb, Fech, Flna, Fth1, Fundc1, Glcci1, Gle1, Glul, Gmfg, Gpsm3, Gripap1, H2ax, Haus4, HIAT1,
Hmbs, Hmgb1, Hmgb2, Hmgn1, Hmgn3, Hnrnpk, Hnrnpm, Hp1bp3, Hprt1, Hspe1, Incenp, Itpa, Jchain, Kdelr2, Pnp, Kmt2c, Larp4b, Lcp1, Ldha, Ldhal1, Lig4, LOC685548, Lsm14a, Lsm5, Lyl1,
Lypla2, Macroh2a1, Marchf6, Memo1, Mier1, Mki67, Mkrn1, Mmp14, Morc3, Mpnd, Mrfap1, Mrpl17, Msl1, Msl2, Mta2, Mthfd2, Mxd4, Mybl2, Myh9, Ncapd2, Ndel1, Ndufa3, Ndufa5, Nedd4l, Nek9,
Nfe2, Cbfb, Nipsnap3a, Nme2, Notch2, Npm1, Npy, Nsun2, Nup210, Pacc1, Pan3, Pcbp1, Pgam1, Phb2, Polr2g, Popdc2, Ppp1cb, Prg2, Prpf39, Prr13, Psma5, Psmc1, Ptcd3, Ptdss1, Ptpn11,
Ptpn6, Rab24, Rab5if, Rab6a, Racgap1, Rack1, Ranbp9, Rassf5, Rbbp6, Rbm10, Rbm39, Rere, Rfc1, RGD1564906, Rmi1, Rnf10, Rnpc3, Rnps1, Rpl10, Rpl23, Rpl6, Rpp14, Rps10, Rps11, Rps17,
Rps19, Rps20, Rps3a, Rps6, Rps8, Rpsa, Rrm1, Rsad2, Sdcbp, Sdf4, Sec11a, Serbp1, Sf3b2, Sf3b3, Sh3bgrl3, Skap2, Slc30a9, Slc40a1, Snrnp27, Snrpb, Snrpel1, Snx2, Snx3, Snx5, Sod1,
Son, Spcs3, Srgn, Srsf11, Ssr2, Stard7, Stk38, Stmn1, Stradb, Stt3b, Sub1, Sypl1, Syvn1, Tagln2, Tardbp, Tbce, Tcp1, Tfrc, Thada, Tln1, Tmcc2, Tmed9, Tmem50a, Tnfsf13, Tomm22,
Topbp1, Tpt1, Trappc13, Trim27, Tsc22d4, Tspan3, Ttyh3, Tubb4b, Txn1, Txnip, Uba2, Ube2b, Ube2j2, Ube2r2, Ubl3, Uhrf2, Unc93b1, Urod, Usp33, Vdac2, Vdac3, Vps72, Wbp2, Wdr1, Xpo1,
Xpo7, Ybx3, Ypel4, Zc3h15-ps3, Zfand6, Zfc3h1, Zfp36l1, Zfp36l2, Zfp644, Zfx

Down-regulated or lower (315):
Adora3, Ypel3, Rhoc, Exoc3l4, Ccng1, Abhd14b, Vcam1, Mecp2, Mmgt2, Gatad2b, Gorasp1, Hmga2, Aanat, Gfra3, Serpina3m, Jkamp, Src, Alox15, Foxa3, Pecr, Sdf2l1, Adra1d, Usp7, Atp1b3, Banf1,
Rai14, Ncoa3, Prph, Vamp2, Anapc2, Pom121, Sparc, H1f0, Ppp1cc, Haao, Cyp1b1, Gtf3c1, Psmc2, Dhrs1, Chst10, Adra1b, Shmt2, Puf60, Slc25a33, Arid2, Nptxr, Gadd45a, Adam10, Efnb3, Hrk,
Serpini2, Hipk3, Nudt21, Cish, Prdx2, Trak2, Ezh1, Coro1b, Selenop, Dek, Abcb6, Hspa8, Col9a2, Arhgap8, Slc6a11, Vipr1, Crmp1, Deaf1, Ccdc174, Gpx3, Copb2, Pts, Igfbp5, Asns, Baat,
Acyp1, Tpm4, Cdc25b, Psmb3, Tp53, Prelid1, Gdi2, Taldo1, Araf, Ppp1ca, Creg1, Or7a38e, Tnf, Sdhb, Apobec1, Pcsk7, Slc14a1, Abtb2, Anapc15, Iah1, Cyp2c22, Padi3, Atp1a3, Cd320, Nrbp1,
Usp2, Naxe, Slc4a1, Lyz2, Csrp1, Mbd3, Ibsp, Lgals3bp, Gabarap, Cmtm7, Nap1l1, Hal, Chtopl1, Apoa2, Grm7, Tnfsf12, S100b, Arl4a, Ccr5, Hk1, Tuba1b, P2rx2, Cotl1, Mgat1, Limd2,
S100a9, Ndufb8, Gldc, Neu2, Mob2, Pld2, Rab11b, Scn4a, Psmb10, Lrba, Rgr, Adora1, Pfkl, Grik5, Rexo2, Col1a1, Musk, Brd2, S100a4, Slk, Tubb5, Isca2, Tacr1, Syk, Bach1,
Ampd2, Vps29, Sar1b, P2rx7, Iqgap3, Lage3, Pth2r, Arf5, Numb, Psmc4, Gda, Foxm1, Zfp787, Sars1, Jun, Micu2, Cxhxorf38, Cyp1a1, Laptm5, Dohh, Rabl6, Exosc2, Hpn, Id3, Mcpt1,
Lamp1, P4hb, Psma1, Arap1, Rpl29, Cd36, Gsta2, Lbr, Srsf5, Ywhag, Ddx1, Prf1, Ran, Rpl32, Cyb5a, Katnbl1, Dusp2, Polr2c, Plat, Nipsnap1, Cndp1, Nlgn2, Khk, Folr1, LOC366772,
Orm1, Hspa5, Psmd3, Polr2i, Rpl10a, Atp6v1c1, Sap18, Samm50, Stx1b, Mag, Capn9, Map4k3, Ghdc, Tnpo3, Dapk1, Eif3g, Atp5mc2, Fermt3, Eif4a1, Akr1a1, Cyb561a3, Srd5a3, Eef1b2, Isca1, Hp,
Ybx1, Arpc1b, Adra2b, Asic3, Pip5k1c, Spon2, Pcmtd2, Kmt2b, Rapsn, Spc24, Alox5ap, Nxt1, Gypc, Tat, Rps15, Chrna1, Dus1l, Eif2s1, Hnrnpf, Tmem86a, Isyna1, Hemgn, Cabp7, Thpol1, Plac8,
Vom2r40, Slpi, Kcna2, Otud3, Akap4, Tpsb2, Furin, Tmem41a, Serp1, Stmp1, Setd1a, Psmd13, Pcyt1a, Slc7a7, Coa5, Pabir1, Rpl39, Prpsap2, Lcn2, Ncaph2, Tmpo, Rrp7a, Bsg, Capn15, Lsp1,
Pkd2, Gna15, Acp5, Smad5, Pcna, Zranb3, Fkbp1a, Mov10, Ptpn7, Dusp14, Slc6a18, Pklr, Smco4, Pycard, Mgat3, Ppm1f, Sms, Isg20l1, ARD1, Map2k5, Ltb4r, Septin5, Vps51, Bcas2, Ubqln4,
Clybl, Myo9a, Acta2, Faap24, Ubl4a, Odc1, Il2rb, Nedd4, Mpp1, Dpf1, Phospho1, Emc6, Mrps5, Hmox1, Sert1
